Minodronic acid_H4
Homo sapiens, Harmonizome dataset Tahoe Therapeutics Tahoe 100M Perturbation Atlas

Minodronic acid perturbation in H4 cell line (Tahoe Therapeutics)

Set type: drug perturbation
Association: gene-drug perturbation associations by differential expression of gene following drug perturbation
Measurement: gene expression by RNA-seq

Increased expression (100):
COL6A3, HSP90B1, IGFBP3, GAPDH, VIM, TMSB10, MYH9, MT2A, FN1, HLA-B, AKAP12, CALR, PTMA, PLOD2, IGFBP5, NALF1, PLEC, ZC3HAV1, B2M, ASPH, TGFBI, TPT1, PPP1R15A, COL5A1, SFTPA2,
VEGFA, PRSS23, TIMP3, HYOU1, SDC4, IFIT2, RPS3, DST, RPS6, APP, RPS8, MACF1, PDIA4, ENO1, TMED9, RPL37A, HLA-A, SERPINE1, TIMP1, P4HB, C1S, SEMA5A, P4HA2, NAP1L1, LDHA,
LMNA, TNIP1, HILPDA, ACTG1, APLP2, FSTL1, MKI67, EXT1, ITGA2, IFIT3, LAMC1, RPL31, KYNU, LRRFIP1, ENO2, AHNAK, HIP1, RPS27A, AGAP1, RPL7A, H1-4, HNRNPA2B1, RIGI, RPS13, RPS27,
RACK1, SLC14A1, TMSB4X, TPI1, NUMA1, RPS12, PDIA3, POFUT4, EIF1, PLAUR, CLMP, PYGL, ARHGAP22, RPLP2, PMAIP1, HSPA5, PDIA6, PDLIM5, S100A10, CARS1, NONO, SRRM2, STC1, CALD1, EHBP1L1

Decreased expression (100):
CXCL8, FNDC3B, NAMPT, DGKD, GLIS3, MAP1B, SBF2, RTN4, NDRG1, SMAD3, EGFR, TNNC1, BIRC6, ATP13A3, TXNRD1, OSMR, ANKRD17, KLF7, PTPN12, ANKRD28, METTL15, MAP3K2, COG5, MBD5, LRRC49,
SNX13, SLC7A11, SMURF2, TNS3, GARS1, FOXJ3, HIBADH, ABCA1, PHF14, SPRED2, GLS2, ELL2, HIF1A, SLC7A5, KMT2E, GPC6, JMJD1C, DLG1, ZNF292, SMC5, RNF216, TFPI, CLTC, LPP, TUSC3,
SMYD3, ATXN1, CADM1, FTH1, IGF2BP3, TM9SF3, TAX1BP1, UBA6, AVL9, TNFRSF10B, HSPD1, ZNF148, STK17B, DAB2, ANXA5, AKAP9, HMGA1, TSC22D2, PIK3C2A, ETS1, BTBD10, TMEM39A, ZFAND3, SCAF11, ADAM9,
AKT3, BRAF, LCORL, SEC24D, VMP1, TUT4, HSP90AB1, ANKIB1, RASA2, EPAS1, IMMP2L, WDR26, USP3, CNOT2, MON2, COA1, RARS1, MARCHF7, TRA2B, ERBIN, RICTOR, RBPJ, AP3B1, MAML2, COPB2
